Gene set: CB-99-NG16_1uM
Species: Homo sapiens
Database: Harmonizome dataset NIBR DRUG-seq U2OS MoA Box Gene Expression Profiles
Description: Dose=1uM, Duvelisib, lipid kinase inhibitor targeting PIK3CD (Novartis, 50905713)
Link: https://pubchem.ncbi.nlm.nih.gov/compound/50905713
Set type: drug perturbation
Association: gene-drug perturbation associations by differential expression of gene following drug perturbation
Measurement: gene expression by RNA-seq

Increased expression (1):
OTOP2
